# CPC006 SW948 6H-curcumin-48.0

Organism: Homo sapiens
Source: Enrichr library LINCS L1000 Chem Pert
Set type: genes differentially expressed after treatment with a drug or compound
Resource: https://clue.io/

Up-regulated or higher (74):
- AASS (aminoadipate-semialdehyde synthase)
- ABCD3 (ATP binding cassette subfamily D member 3)
- ACAD8 (acyl-CoA dehydrogenase family member 8)
- ADH5 (alcohol dehydrogenase 5 (class III), chi polypeptide)
- APOE (apolipoprotein E)
- ARHGAP33 (Rho GTPase activating protein 33)
- ARIH1 (ariadne RBR E3 ubiquitin protein ligase 1)
- ARL6IP1 (ARL6 interacting reticulophagy regulator 1)
- AURKA (aurora kinase A)
- BCL7C (BAF chromatin remodeling complex subunit BCL7C)
- BCLAF1 (BCL2 associated transcription factor 1)
- C11orf71 (chromosome 11 open reading frame 71)
- C1orf116 (chromosome 1 open reading frame 116)
- CALCRL (calcitonin receptor like receptor)
- CAPN10 (calpain 10)
- CAPRIN1 (cell cycle associated protein 1)
- CAST (calpastatin)
- CCDC59 (coiled-coil domain containing 59)
- CCND2 (cyclin D2)
- CD44 (CD44 molecule (IN blood group))
- CDC27 (cell division cycle 27)
- CEP104 (centrosomal protein 104)
- CEP290 (centrosomal protein 290)
- CHD8 (chromodomain helicase DNA binding protein 8)
- CTDP1 (CTD phosphatase 1)
- DMAC2 (distal membrane arm assembly component 2)
- DYRK2 (dual specificity tyrosine phosphorylation regulated kinase 2)
- DYSF (dysferlin)
- EI24 (EI24 autophagy associated transmembrane protein)
- ELF5 (E74 like ETS transcription factor 5)
- EPHX2 (epoxide hydrolase 2)
- ERG (ETS transcription factor ERG)
- FGA (fibrinogen alpha chain)
- FOXC2 (forkhead box C2)
- GABBR2 (gamma-aminobutyric acid type B receptor subunit 2)
- GTF2E2 (general transcription factor IIE subunit 2)
- GZMK (granzyme K)
- H2BC4 (H2B clustered histone 4)
- HNF4G (hepatocyte nuclear factor 4 gamma)
- HNRNPA3 (heterogeneous nuclear ribonucleoprotein A3)
- IDS (iduronate 2-sulfatase)
- IER3 (immediate early response 3)
- IER3IP1 (immediate early response 3 interacting protein 1)
- IL22RA1 (interleukin 22 receptor subunit alpha 1)
- INKA2 (inka box actin regulator 2)
- ITM2B (integral membrane protein 2B)
- KCNJ12 (potassium inwardly rectifying channel subfamily J member 12)
- KIF18B (kinesin family member 18B)
- KLHL20 (kelch like family member 20)
- NEU2 (neuraminidase 2)
- NOS2 (nitric oxide synthase 2)
- NPTN (neuroplastin)
- NR3C1 (nuclear receptor subfamily 3 group C member 1)
- NR3C2 (nuclear receptor subfamily 3 group C member 2)
- ODR4 (odr-4 GPCR localization factor homolog)
- P4HA2 (prolyl 4-hydroxylase subunit alpha 2)
- PAGR1 (PAXIP1 associated glutamate rich protein 1)
- PDE4DIP (phosphodiesterase 4D interacting protein)
- PGR (progesterone receptor)
- PPFIBP2 (PPFIB scaffold protein 2)
- PPIA (peptidylprolyl isomerase A)
- PRCP (prolylcarboxypeptidase)
- PRPSAP2 (phosphoribosyl pyrophosphate synthetase associated protein 2)
- PTPRF (protein tyrosine phosphatase receptor type F)
- RAD50 (RAD50 double strand break repair protein)
- SMYD3 (SET and MYND domain containing 3)
- SZRD1 (SUZ RNA binding domain containing 1)
- TAF1A (TATA-box binding protein associated factor, RNA polymerase I subunit A)
- TOX4 (TOX high mobility group box family member 4)
- UTP14A (UTP14A small subunit processome component)
- WASHC3 (WASH complex subunit 3)
- WFDC8 (WAP four-disulfide core domain 8)
- ZNF10 (zinc finger protein 10)
- ZNF473 (zinc finger protein 473)

Down-regulated or lower (88):
STAT3, PPP2R5D, CLOCK, CA4, ABLIM1, ATXN7L1, NALF2, CAPG, ATP9A, ENPP1, COG7, ASMT, ATF6, ARPC2, ATP6V0C, AQP1, FMO2, BICD2, VAV3, RAB21, PHKB, EIF1AX, FBXL12, CDC14B, SMNDC1,
DRAM1, LSM14A, ACAP1, CPS1-IT1, SLC3A2, CTSD, AMACR, CD6, XBP1, ENDOU, CUL4B, CPS1, WASHC5, ACAT1, HDC, MAMLD1, ADAM28, NPAT, EFCAB11, ATP2C1, DEPDC5, DBP, DENR, RFPL2, CAV1,
RPL18, CCN2, SSTR3, ARID5B, SPAG7, ABCA6, CCL5, COL19A1, SLC22A1, CACNB1, OXA1L, CDKN2D, CLDN7, CBX8, HDAC6, PLXNA1, EPAS1, ARMH3, ETF1, CEP83, ICAM3, CCND3, IQGAP1, BHLHE40, ATP6V1C1,
PPP1R14B, EHD1, ALDH18A1, DDR2, ANKRD10, CSH1, RUVBL1, ARID4B, SRC, SOD2, AIPL1, EMC7, SOX11
